Gene set: CD177
Species: Homo sapiens
Database: Harmonizome dataset LINCS L1000 CMAP CRISPR Knockout Consensus Signatures
Description: CD177 molecule. This gene encodes a glycosyl-phosphatidylinositol (GPI)-linked cell surface glycoprotein that plays a role in neutrophil activation. The protein can bind platelet endothelial cell adhesion molecule-1 and function in neutrophil transmigration. Mutations in this gene are associated with myeloproliferative diseases. Over-expression of this gene has been found in patients with polycythemia rubra vera. Autoantibodies against the protein may result in pulmonary transfusion reactions, and it may be involved in Wegener's granulomatosis. A related pseudogene, which is adjacent to this gene on chromosome 19, has been identified. [provided by RefSeq, Apr 2014] (NCBI Entrez Gene Database, 57126)
Link: https://ncbi.nlm.nih.gov/gene/57126
Set type: gene perturbation
Association: gene-gene associations by differential expression of gene A following perturbation of gene B
Measurement: gene expression by L1000 assay

Increased expression (249):
SSBP2, SPRED2, KRT7, GNAS, HSPA1A, TM4SF1, KYNU, MMP7, MX1, CDKN1A, PEG10, PRAME, LBH, LEF1, ITGA3, IKBKE, TSC22D1, KRT14, CD59, MVP, GBP2, MARCKSL1, DNAJB2, PIEZO1, F5,
WT1, KRT15, MAGEA3, FGG, LCK, HMOX1, NEAT1, LAMB3, IL32, ZMAT3, IFI44, C3, HS2ST1, MLPH, PACSIN2, PRKCA, ROBO1, VIM, ISG20, ARHGEF18, ATF3, CXCL10, TGFBI, COL7A1, ALB,
CD52, BST2, PEA15, KRT17, FN1, ABLIM1, SELL, CD7, CRISP3, POLDIP2, MX2, FAIM, NUPR1, GPC3, TNC, OBSL1, FTH1, SCGB2A2, PDE8B, CD1E, OAS2, TNIP1, RNF128, RBMS1, DGKA,
PMEPA1, F3, RIPK4, AQP3, NIBAN1, CST1, INPP4B, STX4, S100A10, DSP, CTSD, CHI3L2, IL7R, SQSTM1, MAL, COCH, SEPTIN9, TFAP2C, PLXNB2, YBX3, LHFPL2, IL1RN, QPCT, IRS1, IRS2,
STAT1, BEX4, ADO, PBXIP1, AKAP8L, UBE2L6, IFI44L, TIPARP, TPM4, GALNT7, RBCK1, NKX3-1, SLC6A14, CHI3L1, LAMC2, TAP1, TNFRSF10B, CD55, AIM2, DUSP10, ATP6V1D, WDR26, HOMER1, CCL19, PSAP,
IFI16, PFKP, RGS13, TREM1, SLC1A1, JUP, CNPY3, GSDME, AFP, YARS1, DEPP1, LGALS3BP, SMARCA2, GABRE, IL2RG, LPIN1, DDIT4, KRT19, PKD1P1, G6PD, STUB1, BAX, NEU1, CXCL8, ZNF281,
RELB, PDZK1IP1, IGSF3, VGLL4, RABEP2, SVIL, TACSTD2, PARP12, HERC6, RELA, RGL2, PAN2, PLSCR3, CD3D, PLIN2, OS9, HACD1, GTPBP2, SAMD9, CYB5R1, CHIT1, KRT8, DHRS2, MAGEA12, CP,
GPX3, ABCC1, ITPKB, PGAP6, SULT1A1, CD1B, CLTB, LY75, MYO10, LIMK2, LAMP3, ACTA2, ARHGEF3, PRSS21, APOL1, SH3TC1, ZMIZ1, TMEM132A, SHFL, RFTN1, TXLNA, CD40, HMGA1, TFPI2, TRIM22,
TRIB1, DPYD, P4HA2, CTSZ, IFIT1, XIC, TNFAIP3, ATP1A1, INPPL1, STK26, PARP8, CXCL5, NVL, CCDC86, DNAJB1, FGB, CCND3, DEPTOR, PCDH9, MYH9, HSPH1, PGAP3, CXADR, SPOCK2, WDR45,
PXN, CTPS1, ZYX, ZBED2, APOH, SP110, ITK, CSGALNACT1, PIK3IP1, NPIPA1, STAG3, UBA7, ADM, IFIH1, A2M, SCGB1D2, ORAI3, AMIGO2, ICOS, SOCS1, FXYD5, MYD88, EMP1, IQGAP1

Decreased expression (250):
ADIRF, BMP4, LRRC17, SRGN, MNAT1, CXCL14, RNASE1, ACAT1, TMEM176B, ELANE, FRZB, TFF3, PCK1, S100P, COL3A1, FIS1, AOC1, CSTA, HERPUD1, POLE2, RHOB, ACKR3, LPAR1, DCXR, HMGB3,
OLFM4, CTSG, TMEM176A, RPA3, MS4A3, CLC, SEMA6A, CLU, IMPA2, HBB, VCAM1, MECOM, MS4A6A, MSX1, FCGRT, CDC20, VRK1, SNRPG, HIGD1A, CST7, PLA2G2A, UGCG, GATM, ENPP4, AKR7A2,
ID2, MCM6, EFNB2, MT1E, LOXL1, PRDX2, TYROBP, ATP8B1, ENPP2, CENPX, RNASE2, RPS5, RNF167, CDKN3, CLEC3B, TMSB15A, MDFIC, COMMD8, GPX1, GBA3, SIVA1, HNRNPL, P2RY14, GET1, PLN,
TMEM47, SLC3A1, SKP2, ECM2, PRTN3, LAMP5, TRAPPC2L, DLGAP5, IRF8, PTPRD, TSPAN12, TMEM14A, NKG7, CFD, MNDA, PDGFRL, PXMP2, CEACAM5, FAT4, SPARCL1, ASPA, NUP37, PDZK1, LDB2, GPM6B,
RAB40B, CAV1, SLC6A3, ADAMTS5, KHK, GINS2, MAD2L1, NNMT, SLC17A3, ASNSD1, RGS5, AKR7A3, CISH, FCGR3B, OLFML3, LPCAT1, FOXF1, TMEM50B, PTGIS, KCNE4, PPA2, DDHD2, RNASE3, BIRC5, NUTF2,
IFITM2, NDUFB6, AGTR1, HADHA, ASPN, OIP5, ZNF423, COX7B, LSM5, SLIRP, FABP4, PCSK5, NPIPB3, ASCL1, HELLS, COQ2, ZBTB20, HILPDA, PCLAF, COL1A2, NXT2, CKS2, NUP54, LSM1, SEPTIN10,
TECR, ARL3, GIPC2, RCN2, S100A7, ALDH1A1, CPM, TMEM38B, S100A9, ADH1C, CD248, CALCA, PRIM1, SGPP1, FAR2, ING3, AZU1, PIR, LACTB2, SLC16A1, HMGB2, KRT20, MERTK, NDUFA8, FGL2,
NFU1, KHDRBS3, CRYZ, TXNDC9, ERLIN2, ZNF721, COMP, TOMM22, PCCA, STOM, USH1C, HSPA13, PCNA, CIT, EIF4A3, FBLN1, MMRN1, NDUFC1, COMMD10, CDKN1B, FCER1G, EREG, DIXDC1, SUB1, C1orf54,
NPY1R, CASP2, MRPL39, COX7A2, NDUFAB1, CEBPA, KIF20A, MRPL11, CA2, DPYSL2, HSPA14, CAPZA2, NDUFA7, LYZ, LSM2, MRPL12, NAT1, LYRM1, MRPL48, METTL5, DACH1, CYP2J2, IGF1, ARHGAP29, GINS1,
EAF2, REG3A, PBLD, CALML4, NOSIP, NDUFS7, RAPGEF5, COPS4, TENT5C, PTPRN2, KRAS, ABHD10, LSM6, RLIG1, NDUFB3, PTGER3, RNF138, ACYP1, STOML2, TSPAN1, FKBP3, RPS4Y1, VDAC3, STAT3, DUT
